Silenced gene: DMPK
Species: Homo sapiens
Database: CM4AI KOLF21J CRISPRi Gene Perturbation Atlas, Harmonizome

Up-regulated genes (248):
A3GALT2, ABCA6, ADAT3, ADRB1, ADRB3, AKR7A2, ALG10B, AMDHD1, ANAPC11, ANKRD2, ANKRD33, ANXA1, APOL6, AQP4, ARNT2, ARSF, ASAH2, ATOH7, AVPR1B, BAAT, BMP5, BPTF, BSND, C10orf53, C16orf78,
C20orf202, CAPN8, CASP5, CATSPERH, CBX4, CCDC154, CCDC78, CCL15, CCL5, CCR7, CD226, CD300LG, CD5, CDCP2, CDKN2B, CELA3B, CEP44, CFAP276, CGB7, CHRNA10, CIMIP3, CNKSR1, COL9A1, COMMD9, COX4I2,
CPA2, CPB1, CRYAA, CSNK2A3, CTSO, CYP1A2, CYP2C9, CYP2D6, CYP2E1, CYP4F12, CYTH2, DAO, DCK, DDO, DDX4, DEFB109B, DIAPH3, DIS3, DLGAP4, DMRTB1, DMRTC1B, DST, DUSP14, DUSP29, DYNLT1,
DYNLT4, ECM2, EDN2, EFCAB13, ELANE, ERFE, ERVV-1, EXOC3L1, EXOC6, FAM177B, FAXC, FBXL8, FCGR3B, FGL1, FGL2, FOXA2, FOXD2, FOXL1, FZD1, GALR3, GATA2, GC, GFI1, GJB3, GMEB2,
GNA15, GOLT1A, GPR161, GPT, GRAP2, GUCA1C, H3C14, HAS1, HBG2, HECW1, HMX1, HNF1B, IGSF8, ISL2, ITIH3, KCNA6, KCNJ16, KCNJ9, KCNT1, KDM3A, KIAA0408, KIAA1755, KLHL1, KRTAP5-7, LAMP1,
LCN1, LGI1, LMAN1, LOC122526780, MAB21L1, MBD3L3, MIOX, MPHOSPH9, MSX1, MUCL3, MYL11, MYOM3, NAA25, NEUROD2, NKX6-3, NLRP4, NSUN6, NT5C1B, NUTM2A, OASL, OCEL1, OLAH, OLFM4, OR2B6, OR2J1,
OR51B5, OR51I2, OR52E4, OR52H1, OR52N4, OR6F1, OSBPL5, PCK1, PCOLCE2, PHKB, PHOSPHO1, PIWIL2, PLA2G2A, PLEKHG4, PNMA5, PPP1R8, PPP4R1, PRF1, PRIMPOL, PRKX, PRODH2, PRSS21, PSMB5, PTHLH, PXN,
QRFP, RAB44, RAX2, RBM18, RGPD8, RGS4, RNASE11, RNF113B, ROM1, RORC, SCAI, SCML4, SEPHS2, SEPTIN12, SERPINB3, SIDT2, SIGLEC9, SKAP1, SLC12A3, SLC22A10, SLC25A2, SLC25A34, SLC30A4, SLC35G6, SLC44A2,
SLFN12L, SMCO3, SOWAHD, SPATA16, SPATS1, SPEGNB, SPI1, SPIN2B, SPMIP2, SPMIP7, SST, STMN4, TATDN3, TBC1D28, TCF21, TCF23, TCN1, TDG, TDRD9, TECRL, TEX101, TMC2, TMEM121, TMEM132D, TMPRSS15,
TOPAZ1, TPTE, TRAF4, TRARG1, TRIM77, TRPC5OS, TRPM8, TSEN15, TSPAN19, TSSK4, UBXN10, UGT1A5, UTS2R, VIP, VPS33B, WDR35, WEE2, WNT10B, WWTR1, ZAR1, ZMYND10, ZMYND15, ZNF234
